Organism: Homo sapiens
Source: Harmonizome dataset Tahoe Therapeutics Tahoe 100M Perturbation Atlas
Set type: drug perturbation
Association: gene-drug perturbation associations by differential expression of gene following drug perturbation
Measurement: gene expression by RNA-seq

Increased expression (100):
- DDX1 (DEAD-box helicase 1)
- MYCN (MYCN proto-oncogene, bHLH transcription factor)
- SPARC (secreted protein acidic and cysteine rich)
- HSP90AA1 (heat shock protein 90 alpha family class A member 1)
- HSP90AB1 (heat shock protein 90 alpha family class B member 1)
- NCOR2 (nuclear receptor corepressor 2)
- PABPC1 (poly(A) binding protein cytoplasmic 1)
- VEGFA (vascular endothelial growth factor A)
- DDIT4 (DNA damage inducible transcript 4)
- LPIN1 (lipin 1)
- ASH1L (ASH1 like histone lysine methyltransferase)
- XPO1 (exportin 1)
- VIM (vimentin)
- RPL17-C18orf32 (RPL17-C18orf32 readthrough)
- PTMA (prothymosin alpha)
- RABGEF1 (RAB guanine nucleotide exchange factor 1)
- MATR3 (matrin 3)
- RPS12 (ribosomal protein S12)
- HILPDA (hypoxia inducible lipid droplet associated)
- PELI1 (pellino E3 ubiquitin protein ligase 1)
- FTH1 (ferritin heavy chain 1)
- SET (SET nuclear proto-oncogene)
- CTNNB1 (catenin beta 1)
- RPL23 (ribosomal protein L23)
- MMAB (metabolism of cobalamin associated B)
- HMGB2 (high mobility group box 2)
- NFE2L1 (NFE2 like bZIP transcription factor 1)
- B2M (beta-2-microglobulin)
- PPP1R12A (protein phosphatase 1 regulatory subunit 12A)
- PPM1D (protein phosphatase, Mg2+/Mn2+ dependent 1D)
- EEF2 (eukaryotic translation elongation factor 2)
- HNRNPA2B1 (heterogeneous nuclear ribonucleoprotein A2/B1)
- ZNF148 (zinc finger protein 148)
- RPL7 (ribosomal protein L7)
- EIF3A (eukaryotic translation initiation factor 3 subunit A)
- MMP2 (matrix metallopeptidase 2)
- HNRNPH1 (heterogeneous nuclear ribonucleoprotein H1)
- IGF2BP2 (insulin like growth factor 2 mRNA binding protein 2)
- PNISR (PNN interacting serine and arginine rich protein)
- RB1CC1 (RB1 inducible coiled-coil 1)
- ITSN2 (intersectin 2)
- KLHL24 (kelch like family member 24)
- WDR26 (WD repeat domain 26)
- LUC7L3 (LUC7 like 3 pre-mRNA splicing factor)
- SETD2 (SET domain containing 2, histone lysine methyltransferase)
- ZC3HAV1 (zinc finger CCCH-type containing, antiviral 1)
- RPS16 (ribosomal protein S16)
- LSM14A (LSM14A mRNA processing body assembly factor)
- TRA2A (transformer 2 alpha homolog)
- HSPD1 (heat shock protein family D (Hsp60) member 1)
- PSMD11 (proteasome 26S subunit, non-ATPase 11)
- VGF (VGF nerve growth factor inducible)
- RNASEH2A (ribonuclease H2 subunit A)
- SYAP1 (synapse associated protein 1)
- TPM3 (tropomyosin 3)
- VEZT (vezatin, adherens junctions transmembrane protein)
- CERT1 (ceramide transporter 1)
- STRN3 (striatin 3)
- MED13L (mediator complex subunit 13L)
- AP1G1 (adaptor related protein complex 1 subunit gamma 1)
- POTEF (POTE ankyrin domain family member F)
- PHIP (PHIP subunit of CUL4-Ring ligase complex)
- LOC102724023 (glutamine amidotransferase class 1 domain containing 3B)
- SREK1 (splicing regulatory glutamic acid and lysine rich protein 1)
- PCCA (propionyl-CoA carboxylase subunit alpha)
- ZBTB11 (zinc finger and BTB domain containing 11)
- HIF1A (hypoxia inducible factor 1 subunit alpha)
- ARHGAP5 (Rho GTPase activating protein 5)
- QKI (QKI, KH domain containing RNA binding)
- FAT1 (FAT atypical cadherin 1)
- FAM107B (family with sequence similarity 107 member B)
- RPL30 (ribosomal protein L30)
- DNAJC5 (DnaJ heat shock protein family (Hsp40) member C5)
- PTPN12 (protein tyrosine phosphatase non-receptor type 12)
- HNRNPA1 (heterogeneous nuclear ribonucleoprotein A1)
- TAF3 (TATA-box binding protein associated factor 3)
- YY1AP1 (YY1 associated protein 1)
- GRB10 (growth factor receptor bound protein 10)
- SRP54 (signal recognition particle 54)
- RPS23 (ribosomal protein S23)
- UBE2K (ubiquitin conjugating enzyme E2 K)
- MYO10 (myosin X)
- RBM6 (RNA binding motif protein 6)
- DISP1 (dispatched RND transporter family member 1)
- PPP2R2A (protein phosphatase 2 regulatory subunit Balpha)
- RAD23B (RAD23 nucleotide excision repair protein B)
- PSD3 (pleckstrin and Sec7 domain containing 3)
- BRD2 (bromodomain containing 2)
- TBL1XR1 (TBL1X/Y related 1)
- KMT2C (lysine methyltransferase 2C)
- PSMD7 (proteasome 26S subunit, non-ATPase 7)
- TAF7 (TATA-box binding protein associated factor 7)
- NSUN6 (NOP2/Sun RNA methyltransferase 6)
- RAB14 (RAB14, member RAS oncogene family)
- COPS2 (COP9 signalosome subunit 2)
- SLC16A3 (solute carrier family 16 member 3)
- RSRC1 (arginine and serine rich coiled-coil 1)
- PRKAR2A (protein kinase cAMP-dependent type II regulatory subunit alpha)
- EIF2AK2 (eukaryotic translation initiation factor 2 alpha kinase 2)
- RPL27 (ribosomal protein L27)

Decreased expression (100):
- NRG1 (neuregulin 1)
- AKAP12 (A-kinase anchoring protein 12)
- EXT1 (exostosin glycosyltransferase 1)
- GULP1 (GULP PTB domain containing engulfment adaptor 1)
- HSPA5 (heat shock protein family A (Hsp70) member 5)
- PTPRD (protein tyrosine phosphatase receptor type D)
- LSAMP (limbic system associated membrane protein)
- HSP90B1 (heat shock protein 90 beta family member 1)
- LIMCH1 (LIM and calponin homology domains 1)
- CEMIP (cell migration inducing hyaluronidase 1)
- SYT1 (synaptotagmin 1)
- NCAM2 (neural cell adhesion molecule 2)
- RBMS3 (RNA binding motif single stranded interacting protein 3)
- CPED1 (cadherin like and PC-esterase domain containing 1)
- ZNF804A (zinc finger protein 804A)
- THSD4 (thrombospondin type 1 domain containing 4)
- NREP (neuronal regeneration related protein)
- LINGO2 (leucine rich repeat and Ig domain containing 2)
- MEIS2 (Meis homeobox 2)
- IGF2 (insulin like growth factor 2)
- ZBTB20 (zinc finger and BTB domain containing 20)
- LRFN5 (leucine rich repeat and fibronectin type III domain containing 5)
- PTPRK (protein tyrosine phosphatase receptor type K)
- TRIO (trio Rho guanine nucleotide exchange factor)
- BPTF (bromodomain PHD finger transcription factor)
- GAPDH (glyceraldehyde-3-phosphate dehydrogenase)
- GPC5 (glypican 5)
- DLC1 (DLC1 Rho GTPase activating protein)
- REV3L (REV3 like, DNA directed polymerase zeta catalytic subunit)
- CADM2 (cell adhesion molecule 2)
- AFF3 (ALF transcription elongation factor 3)
- PDE3A (phosphodiesterase 3A)
- SCN9A (sodium voltage-gated channel alpha subunit 9)
- NALF1 (NALCN channel auxiliary factor 1)
- ATRNL1 (attractin like 1)
- MBNL2 (muscleblind like splicing regulator 2)
- MBD5 (methyl-CpG binding domain protein 5)
- COL4A5 (collagen type IV alpha 5 chain)
- FRMD4A (FERM domain containing 4A)
- TENT5A (terminal nucleotidyltransferase 5A)
- GARS1 (glycyl-tRNA synthetase 1)
- MEF2A (myocyte enhancer factor 2A)
- PTPRM (protein tyrosine phosphatase receptor type M)
- DENND1A (DENN domain containing 1A)
- ANTXR1 (ANTXR cell adhesion molecule 1)
- ST6GALNAC3 (ST6 N-acetylgalactosaminide alpha-2,6-sialyltransferase 3)
- TOP2A (DNA topoisomerase II alpha)
- UNC5C (unc-5 netrin receptor C)
- RHOBTB3 (Rho related BTB domain containing 3)
- DNAH14 (dynein axonemal heavy chain 14)
- KLHL13 (kelch like family member 13)
- PLEKHA5 (pleckstrin homology domain containing A5)
- PTPRE (protein tyrosine phosphatase receptor type E)
- MAP1B (microtubule associated protein 1B)
- TRPS1 (transcriptional repressor GATA binding 1)
- MAPK10 (mitogen-activated protein kinase 10)
- IARS1 (isoleucyl-tRNA synthetase 1)
- NBEA (neurobeachin)
- KCNT2 (potassium sodium-activated channel subfamily T member 2)
- SLC25A37 (solute carrier family 25 member 37)
- PCDH9 (protocadherin 9)
- MAML2 (mastermind like transcriptional coactivator 2)
- CENPF (centromere protein F)
- CACNA2D1 (calcium voltage-gated channel auxiliary subunit alpha2delta 1)
- FMN1 (formin 1)
- DNM3 (dynamin 3)
- CDH10 (cadherin 10)
- MCL1 (MCL1 apoptosis regulator, BCL2 family member)
- TRMT11 (tRNA methyltransferase 11)
- TMTC2 (transmembrane O-mannosyltransferase targeting cadherins 2)
- PLCB1 (phospholipase C beta 1)
- GBE1 (1,4-alpha-glucan branching enzyme 1)
- DIAPH2 (diaphanous related formin 2)
- FNDC3B (fibronectin type III domain containing 3B)
- HELZ (helicase with zinc finger)
- ADGRG6 (adhesion G protein-coupled receptor G6)
- NDRG1 (N-myc downstream regulated 1)
- EPAS1 (endothelial PAS domain protein 1)
- CUX1 (cut like homeobox 1)
- VCL (vinculin)
- PCBP3 (poly(rC) binding protein 3)
- TANC2 (tetratricopeptide repeat, ankyrin repeat and coiled-coil containing 2)
- NCOA7 (nuclear receptor coactivator 7)
- IGFBP3 (insulin like growth factor binding protein 3)
- PLPP1 (phospholipid phosphatase 1)
- TTC3 (tetratricopeptide repeat domain 3)
- BCAT1 (branched chain amino acid transaminase 1)
- SCG2 (secretogranin II)
- PACS1 (phosphofurin acidic cluster sorting protein 1)
- BICD1 (BICD cargo adaptor 1)
- DDX5 (DEAD-box helicase 5)
- EDEM3 (ER degradation enhancing alpha-mannosidase like protein 3)
- CANX (calnexin)
- PTPN13 (protein tyrosine phosphatase non-receptor type 13)
- KCNIP4 (potassium voltage-gated channel interacting protein 4)
- ITGA1 (integrin subunit alpha 1)
- GOLGB1 (golgin B1)
- CCND1 (cyclin D1)
- PRKCA (protein kinase C alpha)
- C1orf21 (chromosome 1 open reading frame 21)

Set: Canagliflozin (hemihydrate)_CHP-212
Canagliflozin (hemihydrate) perturbation in CHP-212 cell line (Tahoe Therapeutics)
